Gene list: BRD-K51608872_N,N-dimethyl-6-({[1-(1-naphthyl)-1H-tetrazol-5-yl]thio}methyl)-1,3,5-triazine-2,4-diamine_HA1E_24.0_h_10.0_um
Species: Homo sapiens
Database: Harmonizome dataset LINCS L1000 CMAP Signatures of Differentially Expressed Genes for Small Molecules
Set type: small molecule perturbation
Association: gene-small molecule associations by differential expression of gene following small molecule perturbation
Measurement: gene expression by L1000 assay

Increased expression (32):
ADD3, ALDH5A1, ARPP19, CCL2, CD200, CD93, CDH11, CLIC5, CST1, DKK1, DNPH1, DPYSL3, EHF, EYA2, FCGBP, ICAM1, LY75, MMP9, MMUT, PAWR, PDLIM5, PDZD8, RAMP1, RBMS1, RGS5,
SELE, SELENOP, SOX17, SULF1, TAC1, THY1, WT1

Decreased expression (34):
1060P11.3, AMIGO2, ARFIP2, ASCL1, DBI, DPP4, FABP7, HILPDA, HMOX1, HOXC10, ID2, ISG15, KRT7, LOX, MLLT11, NEFH, NEFL, NR2F2, P4HA2, PCLAF, PFKP, PKM, PLIN2, PLOD2, RAB31,
RTN2, S100A2, SCD, SERPINB2, SEZ6L2, SLC38A1, SPAG4, TUBA4A, ZNF395
